Gene set: RELT
Species: Homo sapiens
Database: Harmonizome dataset CM4AI KOLF21J CRISPRi Gene Perturbation Atlas
Description: RELT tumor necrosis factor receptor. The protein encoded by this gene is a member of the TNF-receptor superfamily. This receptor is especially abundant in hematologic tissues. It has been shown to activate the NF-kappaB pathway and selectively bind TNF receptor-associated factor 1 (TRAF1). This receptor is capable of stimulating T-cell proliferation in the presence of CD3 signaling, which suggests its regulatory role in immune response. Two alternatively spliced transcript variants of this gene encoding the same protein have been reported. [provided by RefSeq, Jul 2008] (NCBI Entrez Gene Database, 84957)
Set type: gene perturbation
Association: gene-gene perturbation associations by differential expression of gene A following perturbation of gene B
Measurement: gene expression by RNA-seq

Increased expression (235):
HHEX OR52A5 SPINK4 CABP4 FGL1 DNASE1L2 TSGA13 RAX PCDHB9 ADGRG4 ABHD16B EPAS1 COLEC10 SLC6A7 ERAS TBX20 KLHL35 PDILT GPR6 PIGZ SRL TMPRSS11F HLF LURAP1L PNMA5
ADTRP PAX7 GMFG KCNE2 PRSS36 SPDYE11 LGI1 DLL4 SHE RIMBP3C LRRC63 HBZ BSND GADL1 UBE2U LYVE1 GFAP LRG1 ADH1A OPRL1 KCNMB1 MYCT1 MYOM2 C11orf86 TRIM74
B3GNT8 IZUMO1 SPMAP2L TMEM273 MPIG6B CABCOCO1 CFAP119 ACOD1 CCDC198 LOC112694756 TTLL13 H2BC1 AVPR1A CHCT1 ODAPH H2BW1 SPMIP1 SAXO5 DRC5 PNMA6F SPEGNB SMIM42 CIMIP3 H3-7 POU2AF2
CFAP299 TYROBP TCERG1L PLCZ1 SLC12A3 OR2L2 TBX6 TLR1 NHLRC4 CATSPERH ZIC4 LIX1 KLHL33 RAB44 FMR1NB HAL BEST3 CEACAM6 ABCC11 IQCF3 WDR64 LY6K ZNF705D DYNLRB2 SYT15
DLK1 PRG4 OR4N2 SPATA3 NUTM2A PAGE2B TTC16 FUT6 KLK7 CFAP47 RNF224 FGR CD52 ANKRD53 VCAM1 SLC25A35 GPBAR1 CETP NTN5 PRSS37 C10orf90 AGXT2 STMND1 DRD5 CALHM3
GOLGA6A KLF1 OGFRL1 CCDC152 NACAD KRT15 CYBB TREH ANKRD62 PRSS55 PRSS51 TRIM29 ALDH3B1 TBC1D21 TBC1D28 PRR15L CTSW PRDM1 CHRNB3 PLA2G5 FAM181B OIT3 ECM1 CFAP53 STAP1
FAM161B AIPL1 GJC2 OR52N5 ATOH8 TRHR VSX1 AVP ART1 RAD9B GALR3 CLEC14A RNASE6 TPRX1 CA5A CTRB1 ADAM20 PGPEP1L ORM2 EFCAB12 ERVV-2 ERVV-1 NLRP6 ESPNL ANXA2R
WFDC13 KRTAP13-4 PASD1 LMX1A ASCL2 GAS2L2 PPHLN1 NUP54 SLC9B1 ATP5MJ FAM171A2 ARK2C NPSR1 FMO1 PSMB10 FBXL16 IL11 BRPF3 RAB12 SOSTDC1 LY6G5B WDR93 WDR27 RPL3L FAM228A
DNM3 STK35 KIFBP RASSF8 MICOS10 MED24 FIRRM ZFYVE27 PSKH1 ANKHD1 SLC36A2 TXK AHSA1 SLC44A4 ANKUB1 APLP1 PUS7L PAPSS1 ZCCHC9 GNG11 ZCCHC3 LARP1B CREB5 PLD6 COL4A6
NOP53 H1-4 RPS2 MINAR1 RHBG ERCC6L SRSF8 HNRNPA1 INPP1 COQ10A

Decreased expression (111):
- ALDH8A1 (aldehyde dehydrogenase 8 family member A1)
- KRT10 (keratin 10)
- CPO (carboxypeptidase O)
- SLC46A3 (solute carrier family 46 member 3)
- CHADL (chondroadherin like)
- HMGCLL1 (3-hydroxy-3-methylglutaryl-CoA lyase like 1)
- CERS3 (ceramide synthase 3)
- TMEM215 (transmembrane protein 215)
- THSD8 (thrombospondin type 1 domain containing 8)
- CHRFAM7A (CHRNA7 (exons 5-10) and FAM7A (exons A-E) fusion)
- SLC16A11 (solute carrier family 16 member 11)
- PEAR1 (platelet endothelial aggregation receptor 1)
- IGFBP6 (insulin like growth factor binding protein 6)
- ZFP36 (ZFP36 zinc finger CCCH-type)
- LPO (lactoperoxidase)
- OR2AG2 (olfactory receptor family 2 subfamily AG member 2)
- RLN1 (relaxin 1)
- MS4A15 (membrane spanning 4-domains A15)
- SLC23A1 (solute carrier family 23 member 1)
- SPIDR (scaffold protein involved in DNA repair)
- TUBA3D (tubulin alpha 3d)
- HNRNPK (heterogeneous nuclear ribonucleoprotein K)
- TMED6 (transmembrane p24 trafficking protein 6)
- EID3 (EP300 interacting inhibitor of differentiation 3)
- PRH2 (proline rich protein HaeIII subfamily 2)
- SPDYE17 (speedy/RINGO cell cycle regulator family member E17)
- RPF1 (ribosome production factor 1 homolog)
- KLHL10 (kelch like family member 10)
- RDM1 (RAD52 motif containing 1)
- RASA4 (RAS p21 protein activator 4)
- FHOD1 (formin homology 2 domain containing 1)
- TCAP (titin-cap)
- IDI2 (isopentenyl-diphosphate delta isomerase 2)
- ZFP3 (ZFP3 zinc finger protein)
- CYS1 (cystin 1)
- ENTPD2 (ectonucleoside triphosphate diphosphohydrolase 2)
- RUMY3 (RUMY family member 3)
- GGACT (gamma-glutamylamine cyclotransferase)
- ZNF579 (zinc finger protein 579)
- TEX10 (testis expressed 10)
- ADAM32 (ADAM metallopeptidase domain 32)
- PLCB1 (phospholipase C beta 1)
- ACOXL (acyl-CoA oxidase like)
- HHLA1 (HHLA1 neighbor of OC90)
- TAFA1 (TAFA chemokine like family member 1)
- DKKL1 (dickkopf like acrosomal protein 1)
- SLC1A2 (solute carrier family 1 member 2)
- FBLN7 (fibulin 7)
- KCNJ6 (potassium inwardly rectifying channel subfamily J member 6)
- TOX3 (TOX high mobility group box family member 3)
- LMNA (lamin A/C)
- AZI2 (5-azacytidine induced 2)
- UBE2W (ubiquitin conjugating enzyme E2 W)
- ZCRB1 (zinc finger CCHC-type and RNA binding motif containing 1)
- SNRNP27 (small nuclear ribonucleoprotein U4/U6.U5 subunit 27)
- CES3 (carboxylesterase 3)
- MRPL14 (mitochondrial ribosomal protein L14)
- GRM5 (glutamate metabotropic receptor 5)
- TTC8 (tetratricopeptide repeat domain 8)
- HS3ST1 (heparan sulfate-glucosamine 3-sulfotransferase 1)
- NALF1 (NALCN channel auxiliary factor 1)
- PRRC2B (proline rich coiled-coil 2B)
- CCND2 (cyclin D2)
- DNAJC11 (DnaJ heat shock protein family (Hsp40) member C11)
- RAB39B (RAB39B, member RAS oncogene family)
- FMO3 (flavin containing dimethylaniline monoxygenase 3)
- PHF21B (PHD finger protein 21B)
- PLEKHD1 (pleckstrin homology and coiled-coil domain containing D1)
- ATP2A3 (ATPase sarcoplasmic/endoplasmic reticulum Ca2+ transporting 3)
- AK1 (adenylate kinase 1)
- CSNK2A1 (casein kinase 2 alpha 1)
- PDE4DIP (phosphodiesterase 4D interacting protein)
- CGREF1 (cell growth regulator with EF-hand domain 1)
- H4C11 (H4 clustered histone 11)
- SLC9A2 (solute carrier family 9 member A2)
- WDR12 (WD repeat domain 12)
- SCN11A (sodium voltage-gated channel alpha subunit 11)
- ICA1L (islet cell autoantigen 1 like)
- AZIN1 (antizyme inhibitor 1)
- TMEM245 (transmembrane protein 245)
- SERF1A (small EDRK-rich factor 1A)
- RNF5 (ring finger protein 5)
- KCNT2 (potassium sodium-activated channel subfamily T member 2)
- FADS2 (fatty acid desaturase 2)
- PSRC1 (proline and serine rich coiled-coil 1)
- TAS2R4 (taste 2 receptor member 4)
- GARIN2 (golgi associated RAB2 interactor family member 2)
- MEF2B (myocyte enhancer factor 2B)
- ZNF174 (zinc finger protein 174)
- CCT7 (chaperonin containing TCP1 subunit 7)
- FAM204A (family with sequence similarity 204 member A)
- MAPRE2 (microtubule associated protein RP/EB family member 2)
- ATE1 (arginyltransferase 1)
- PLEKHO1 (pleckstrin homology domain containing O1)
- MRPL54 (mitochondrial ribosomal protein L54)
- HHAT (hedgehog acyltransferase)
- ADAMTS19 (ADAM metallopeptidase with thrombospondin type 1 motif 19)
- GUCA1B (guanylate cyclase activator 1B)
- PPP1R13L (protein phosphatase 1 regulatory subunit 13 like)
- GNAI2 (G protein subunit alpha i2)
- LIPT1 (lipoyltransferase 1)
- LRIG3 (leucine rich repeats and immunoglobulin like domains 3)
- CHMP7 (charged multivesicular body protein 7)
- MAGED1 (MAGE family member D1)
- FRMPD3 (FERM and PDZ domain containing 3)
- BORCS8 (BLOC-1 related complex subunit 8)
- CFAP126 (cilia and flagella associated protein 126)
- ITGA3 (integrin subunit alpha 3)
- TRPM2 (transient receptor potential cation channel subfamily M member 2)
- MMP28 (matrix metallopeptidase 28)
- TIPE3 (TNF alpha induced protein 8 like 3)
